Organism: Homo sapiens
Source: Harmonizome dataset GEO Signatures of Differentially Expressed Genes for Kinase Perturbations
Set type: kinase perturbation
Association: gene-kinase associations by differential expression of gene following perturbation of kinase
Measurement: gene expression by microarray

Increased expression (300):
ACTR10 ARPC1A KCNN1 SNX3 SEPHS2 GSTO1 HPS1 DYNLRB1 BCL2A1 BECN1 PSMB4 VAMP4 VIM FAM168B CES1 RAB31 RAB5A ACTR3 RAB27A CX3CR1 ELF4 MVP CD48 TP53BP2 SH3GLB1
RAB11B C6orf47 CMTM6 GPX1 SEC24D ANXA4 STX7 MBD4 LOC392555 GPS2 ITGB2 UBE4A ASAH1 STAM SRSF5 GCLM BIRC2 CLN3 MNDA MAN1A2 COPB1 DOK2 RAB1A DYNLT1 AP2M1
MAGEH1 ADIPOR2 RAB20 CELF2 GABARAPL2 PAM SULT1A2 PRNP VAMP7 ADIPOR1 SULT1A1 RRAGD NENF ACSL1 VPS33B PYCARD FIBP HLA-DMA MLX STAT3 NCOA4 SAT1 HIF1A VAPA MT1X
CSTB RMC1 LPXN IFNGR1 KLHL20 USO1 GPX4 BTBD1 FGR UBE2D3 RABEP2 MGST2 PSMA7 SARS1 S100A4 CSTA DCTN2 TFPT RPL36AL TRAPPC3 GHITM RNF14 DENND2D PITPNC1 UBE2B
TMEM245 GLRX MFSD1 UTP3 GRIA4 MTMR4 POLR2J2 MT1E KCNF1 B2M PRKCB ABAT GYPA SAMD4A NEU1 ANXA6 FCGR1A HK1 LILRA2 DBN1 M6PR DCPH1 CAPZA2 AASS CFP
NEMF NRP2 CTSO CHI3L1 C1QA SFRP4 IPO7 TFE3 RRAGA GMIP LYSET GSTZ1 RAB7A FCGR2C TYROBP OS9 AP5M1 FTH1P5 RNF111 RAP1GDS1 NPC2 KRT10 STX4 LBP SNX2
PMM2 MT1HL1 NPEPPS NUP214 PIK3C2B ST18 MMP2 AP1S2 MED6 SNN GTF3C3 KIAA0319L BRD7 DUSP6 NDUFC1 NDEL1 UBXN1 PEX16 VCAN MRPL33 MED28 FTH1 ALOX5AP PIK3C2A ADGRG2
SEC24B SLA PAPSS1 SIPA1L3 RABGAP1L SAMM50 SMAP1 ITM2B TKT CD300A IL1RN RAB11FIP2 UAP1L1 LINC02249 TBCB IL10RA KATNA1 FOXG1 TRIOBP TPMT TMEM87A RER1 SIGLEC5 TRIM62 ANXA5
HEXA MINDY1 MADD EPM2AIP1 ZNHIT1 GPHN MPV17 ADGRE5 HOXC6 GNG11 RTN1 TMOD1 SMNDC1 WASHC2A DHPS CSF2RA MSLN AMPD1 CHMP2B SKAP2 EIF3K TRPV6 ARFGEF1 SIRPA ARF1
RCBTB2 NACC2 CPA1 WDR44 CES2 CTSH ATP5PO TMCC1 RNF114 NAGLU YTHDF3 ATP5ME TXN2 CPB1 S100A11 ATP8B4 COG4 BAK1 VPS28 CSTF2T SEC22B CYRIB RNF13 CASP4 TMEM214
CPVL SASH3 HTATIP2 TMEM50B SLC26A6 CDC42SE1 NKX2-2 NR2E3 SERF2 SNTB1 GOLGA2 CCR6 PRR13 NEDD9 TGOLN2 RBM5 IMP3 ADCY7 THEMIS2 EIF1B CDS1 STX3 PIK3R2 RNF11 PPP1R15A
CYRIA RGS5 PDHX RALY VPS54 SLC25A46 RPL19 TIMP1 SLC25A24 FAM168A MSL3 ARRB1 SUPT4H1 CTSL TAF10 ISYNA1 SPO11 CASP8 CHMP5 SH2B3 SULT1E1 LILRB2 DNAJA2 STC2 PYGB

Decreased expression (300):
UTP25 TMEM97 NUDT3 IMPA2 SHLD2 CDK5RAP1 FOCAD CALR CCND2 ADSS2 USP33 PDIA6 FCHSD2 ZNF706 CTBP1 ST8SIA4 DDX42 GCAT MCF2L2 PREPL MSL1 PCOLCE2 YWHAQ CFAP298 SOCS5
GNB1 COPS3 RUNX3 REX1BD PRKAB1 MTDH FAAH ELAC2 APOM MME CCDC51 CUL3 ANXA7 TNKS GMPS NSFL1C ABCC3 MED14 BCL2 TSEN2 LBR ITPR2 CALB1 PPDPF GALNT2
PAICS CDKN1C GNA12 WIPF2 MACROH2A1 IFITM1 KLHDC10 TBC1D31 LRRN3 FTSJ1 CST7 PHF10 YY1 RAB22A GTF3A ITGA6 S100A5 NEFL GRIN2D TRIM14 GFOD1 PUS7 TRIM10 ZNF500 NOP56
SF3B5 PTPN9 GNG5 METAP2 ICE1 COIL ATP1A1 GPR4 MPZL1 TRIAP1 TMEM222 MIF SOD1 MPPE1 ODC1 RASL11B DHX16 CYP7A1 EIF3B OGFOD2 THEM6 AKAP1 RPE65 PRDX2 GART
TBC1D5 PLA2G7 KDM1A MCM3AP-AS1 CBX5 SMARCA2 LZTFL1 PHKA2 HSPBP1 OGFR HNF4G SGCB DDHD2 PRPF40A HADHA BUB3 IDH2 NVL RASGRP2 PPP2R2D URB2 SERBP1 CALML3 CCIN GSTP1
SLITRK2 RFC5 INTS7 LSM5 MAPK9 FEM1B HILPDA FOXO3 CSTF3 PPP1R8 GH2 SLC75A1 ETV5 METAP1 PRMT7 SYNJ2 GADD45GIP1 ATN1 MRPL58 PDE1C GATB AIMP1 PRELP NCK1 ANAPC5
BRD9 RERE CSNK2A1 PPP2R3B TMEM92-AS1 POLE3 NXT2 CYP51A1 CA12 REXO2 NPR3 ZC3H4 AMMECR1 ZNF107 DDX19A MLEC CSPG4 ITK ADGRL2 SLC16A1 FNTB MRPS34 UCP2 POLR2D TUB
AFDN RNASEH1 RUFY3 RBM8A ZC3H14 EDEM3 ADGRA2 NOC2L TMEM131L SZRD1 KATNB1 MYBBP1A EIF4A3 NUCB2 CBFA2T3 PIH1D1 ALMS1 ZNF44 POLR2E ADNP2 PMS2P1 AMBP DDX46 PRSS1 EIF2AK1
SRP72 SCAMP1 LARP4 ARIH2 RFXAP USP46 RBM38 C1QBP ANGEL2 AFF1 ELANE DCAF1 EPHA3 MVB12B NUFIP1 CEBPA ANP32A UBE2G2 IL37 TIPRL RUVBL2 SMARCA1 SPATA6L ZNF134 GAL
RBM15 JPT2 UPF1 IDI1 UBE2D2 VPS72 ETS2 TMEM106C PDIA5 UQCRFS1 WDR12 THOC2 REEP4 EIPR1 SYK RABGEF1 PTPRN2 TCF3 SDHAP1 ALG8 TTBK2 DUSP2 GTF2H3 WIPI2 U2SURP
HINT1 SMARCD2 MRTO4 MAT2A GDPD5 GUF1 TTF2 KDM4A ATP1B3 DENND3 CAB39L DLST SENP3 STARD7 KANK2 PREB RUBCNL VAMP1 SLC2A1 IGHG1 MRPL22 DDX28 BATF3 PEBP1 TLK2
SMC4 FKBP4 HLTF STUB1 NECTIN1 TTLL5 REST PDHA1 SLC22A2 XCL2 MYO9A CYP2D6 COLGALT1 CIAO1 PGF DKC1 HTRA2 DNPEP ORAI2 TMEM223 RITA1 AXIN1 CETN2 EHHADH NPY1R

Gene set: SYK_knockdown_189_GSE54065
Study: GSE54065
Link: http://www.ncbi.nlm.nih.gov/geo/query/acc.cgi?acc=GSE54065
